Set: hydrochlorothiazide-6625
Species: Homo sapiens
Database: Harmonizome dataset CMAP Signatures of Differentially Expressed Genes for Small Molecules
Set type: small molecule perturbation
Association: gene-small molecule associations by differential expression of gene following small molecule perturbation
Measurement: gene expression by microarray

Increased expression (99):
- A1CF (APOBEC1 complementation factor)
- ACP3 (acid phosphatase 3)
- ADAM23 (ADAM metallopeptidase domain 23)
- ADORA1 (adenosine A1 receptor)
- AMELY (amelogenin Y-linked)
- ARHGAP33 (Rho GTPase activating protein 33)
- ASAP3 (ArfGAP with SH3 domain, ankyrin repeat and PH domain 3)
- ATP2A3 (ATPase sarcoplasmic/endoplasmic reticulum Ca2+ transporting 3)
- BCAP29 (B cell receptor associated protein 29)
- BTG2 (BTG anti-proliferation factor 2)
- BTRC (beta-transducin repeat containing E3 ubiquitin protein ligase)
- C2CD2L (C2CD2 like)
- C8A (complement C8 alpha chain)
- CAMKK2 (calcium/calmodulin dependent protein kinase kinase 2)
- CCDC181 (coiled-coil domain containing 181)
- CCL2 (C-C motif chemokine ligand 2)
- CD22 (CD22 molecule)
- CD58 (CD58 molecule)
- CD80 (CD80 molecule)
- CDC14A (cell division cycle 14A)
- CDH6 (cadherin 6)
- CEND1 (cell cycle exit and neuronal differentiation 1)
- CES3 (carboxylesterase 3)
- CLEC11A (C-type lectin domain containing 11A)
- CNTNAP2 (contactin associated protein 2)
- COMMD4 (COMM domain containing 4)
- CREBZF (CREB/ATF bZIP transcription factor)
- CUL7 (cullin 7)
- CYP3A5 (cytochrome P450 family 3 subfamily A member 5)
- DAGLA (diacylglycerol lipase alpha)
- DDR1-DT (DDR1 divergent transcript)
- DHRS9 (dehydrogenase/reductase 9)
- DNM3 (dynamin 3)
- DSTYK (dual serine/threonine and tyrosine protein kinase)
- ENTPD4 (ectonucleoside triphosphate diphosphohydrolase 4)
- EPS8L1 (EPS8 signaling adaptor L1)
- FLRT2 (fibronectin leucine rich transmembrane protein 2)
- FOXG1 (forkhead box G1)
- FRMD4B (FERM domain containing 4B)
- G3BP1 (G3BP stress granule assembly factor 1)
- GABRB2 (gamma-aminobutyric acid type A receptor subunit beta2)
- GLB1L (galactosidase beta 1 like)
- GNAQ (G protein subunit alpha q)
- HECW1 (HECT, C2 and WW domain containing E3 ubiquitin protein ligase 1)
- ID4 (inhibitor of DNA binding 4)
- IDS (iduronate 2-sulfatase)
- IGHG1 (immunoglobulin heavy constant gamma 1 (G1m marker))
- IL17RB (interleukin 17 receptor B)
- IL22 (interleukin 22)
- KCNK12 (potassium two pore domain channel subfamily K member 12)
- KCNMB1 (potassium calcium-activated channel subfamily M regulatory beta subunit 1)
- KIDINS220 (kinase D interacting substrate 220)
- KIF13A (kinesin family member 13A)
- KIR2DL5A (killer cell immunoglobulin like receptor, two Ig domains and long cytoplasmic tail 5A)
- L3MBTL1 (L3MBTL histone methyl-lysine binding protein 1)
- LAMB4 (laminin subunit beta 4)
- LAT2 (linker for activation of T cells family member 2)
- LRRC37A3 (leucine rich repeat containing 37 member A3)
- MAN1C1 (mannosidase alpha class 1C member 1)
- MBL2 (mannose binding lectin 2)
- MECOM (MDS1 and EVI1 complex locus)
- MMP3 (matrix metallopeptidase 3)
- MUC4 (mucin 4, cell surface associated)
- NF1 (neurofibromin 1)
- NPAT (nuclear protein, coactivator of histone transcription)
- NPC1 (NPC intracellular cholesterol transporter 1)
- NPHP1 (nephrocystin 1)
- NTRK3 (neurotrophic receptor tyrosine kinase 3)
- OR10H1 (olfactory receptor family 10 subfamily H member 1)
- OR1D2 (olfactory receptor family 1 subfamily D member 2)
- PDE4DIP (phosphodiesterase 4D interacting protein)
- PDPN (podoplanin)
- POU5F1B (POU class 5 homeobox 1B)
- PRKCE (protein kinase C epsilon)
- PVR (PVR cell adhesion molecule)
- RAB6A (RAB6A, member RAS oncogene family)
- RPL35A (ribosomal protein L35a)
- RUNDC3B (RUN domain containing 3B)
- SCN11A (sodium voltage-gated channel alpha subunit 11)
- SDHD (succinate dehydrogenase complex subunit D)
- SERHL2 (serine hydrolase like 2)
- SLAMF7 (SLAM family member 7)
- SLC10A1 (solute carrier family 10 member 1)
- SLC16A10 (solute carrier family 16 member 10)
- SLC25A30 (solute carrier family 25 member 30)
- SMO (smoothened, frizzled class receptor)
- TAF1C (TATA-box binding protein associated factor, RNA polymerase I subunit C)
- TBX1 (T-box transcription factor 1)
- TCP10L3 (t-complex 10 like 3 (pseudogene))
- TRIM29 (tripartite motif containing 29)
- TRIM49 (tripartite motif containing 49)
- UBA6 (ubiquitin like modifier activating enzyme 6)
- UBR2 (ubiquitin protein ligase E3 component n-recognin 2)
- UGT2B28 (UDP glucuronosyltransferase family 2 member B28)
- UTP14A (UTP14A small subunit processome component)
- WDR1 (WD repeat domain 1)
- XDH (xanthine dehydrogenase)
- XPNPEP1 (X-prolyl aminopeptidase 1)
- ZNF484 (zinc finger protein 484)

Decreased expression (98):
AGO4, AKR1B10, ARHGDIB, ARL14, BRAF, C3orf52, C9orf40, CATSPERZ, CD79B, CDON, CIRSR, CLEC2B, CNIH3, CNNM4, CPAP, CREB5, CST1, CWF19L1, CYBRD1, CYP27A1, CYP7B1, DDN, DHX35, DLK2, EEF2KMT,
ELOA2, EPHA4, EYA4, FKTN, FOXC1, FUT1, GCNT2, GMEB1, GPATCH2L, H3C8, HAMP, HDAC5, HDHD3, HERC6, HLX, HSD17B8, IL2, ITFG2, JMJD4, KCNJ8, KIRREL1, LIG4, LMNB1, LRRK1, LYRM9,
MAGEF1, MAP3K14, MCUB, MFGE8, MTERF1, MTMR6, MUC3A, NCS1, NME5, NPM3, OGFRL1, OLFML2B, ONECUT2, ORAI3, PARM1, RARS1, RASSF1, RNF126P1, RPGRIP1L, RPL13P5, SCML1, SESN1, SH3TC2, SLC9A2, SLITRK5,
SMG1, SPACA9, ST3GAL5, STAG3, STON1, TFAP4, TMEM212, TMEM268, TNFSF12, TNKS2, USP27X, XYLT2, YOD1, YPEL1, ZCWPW1, ZNF214, ZNF250, ZNF267, ZNF276, ZNF428, ZNF446, ZNF549, ZNF747
